Vortioxetine_NCI-H661
Homo sapiens, Harmonizome dataset Tahoe Therapeutics Tahoe 100M Perturbation Atlas

Vortioxetine perturbation in NCI-H661 cell line (Tahoe Therapeutics)

Set type: drug perturbation
Association: gene-drug perturbation associations by differential expression of gene following drug perturbation
Measurement: gene expression by RNA-seq

Increased expression (100):
HSP90AB1 COL11A1 ERBB4 GPC3 SIK3 ANP32A HSPA8 TMSB4X CLTC PCM1 SRGAP1 CYFIP1 MYH9 SMARCA1 ZNF146 OPHN1 STIP1 NGFR CHD4 SDHA GCNT2 DST NUDC ARHGEF4 NONO
FIP1L1 LRRC4C MAP4K4 DMD EIF3A ROCK1 CAPRIN1 KANSL3 GAB2 HIVEP2 PUM1 SLC30A8 RPL18 RNGTT FAM91A1 DOCK5 MLEC CKAP5 PPP3CA PPT1 XPO5 NUDT3 AKIRIN1 EPB41L2 RABL6
DACH1 CTNNBL1 YLPM1 PLK2 GASK1B MYO5A NUBPL HNRNPDL SCAF4 EEF1G ASPM NFKBIA SP3 SLC38A2 HEATR1 SYNE2 SERPINH1 ATP6V0A1 ZNF711 UTP14A DNAJC21 SYTL2 TIMCC TMTC2 VAPB
MSN EWSR1 H1-5 ADGRL3 SPTAN1 XRCC5 DSTYK MKRN2 CLCC1 BRWD3 H1-10 RANBP2 LPCAT1 FANCC CCDC14 BTRC IPO5 MKI67 BLTP2 RBM26 EEF2 PITPNB TMEM65 PLEKHA1 RAB6A

Decreased expression (100):
VIM PTMA TMSB10 PHIP GAPDH RPS6 GNAS RPS16 HSP90B1 HDAC9 IMMP2L RPLP1 TPT1 PABPC1 RPS8 CDH10 PCDH9 ADGRL2 RPS12 NUCKS1 CDH6 COL5A2 CENPF GARS1 PLPP1
MARCKS PPP1R12A PFN1 SLC5A3 RERE PRTG RBMS3 MEIS2 USP3 HMGB1 RPL11 NAP1L1 IRF2BP2 DEK PGAP1 MYL12B ANKRD33B RPL35A MTF2 GBE1 TSC22D2 TRPS1 RPS2 RPL19 SHROOM3
PNISR ANXA1 RBM25 CNRIP1 ACTG1 PTGES3 RPLP0 BMPR1A MRPS30 SEMA3A CDK6 ENAH ERO1A KHDRBS1 B2M ATP5F1B FOXP2 MAP1LC3B TRA2A ARL6IP1 PDCD5 POU3F2 ZNF292 RPL34 RPS21
YWHAZ HNRNPH1 WSB1 SRP54 CXADR ASH1L NALF1 RTN4 RPL37 RFPL4B NDFIP1 MAP3K2 SFRP4 NAMPT TNRC6B NIPBL RSL1D1 HS3ST5 RPL36 URI1 SRRM1 KDM3A CTNNB1 RPS27A BAZ1A
